Organism: Homo sapiens
Source: Harmonizome dataset NIBR DRUG-seq U2OS MoA Box Gene Expression Profiles
Set type: drug perturbation
Association: gene-drug perturbation associations by differential expression of gene following drug perturbation
Measurement: gene expression by RNA-seq

Decreased expression (4):
DEXI DHX37 BIRC2 PCCB

Set: AA-35-LB45_10uM
Dose=10uM, Amoxapine, 5-HT Reuptake Inhibitors;5-HT2A Antagonists;Norepinephrine Reuptake Inhibitors targeting HTR2A, SLC6A2, SLC6A4 (Novartis, 2170)
Link: https://pubchem.ncbi.nlm.nih.gov/compound/2170
